CPC010 A375 6H-ebselen-10.0
Homo sapiens, Enrichr library LINCS L1000 Chem Pert

Set type: genes differentially expressed after treatment with a drug or compound
Resource: https://clue.io/

Up-regulated or higher (48):
CCHCR1, SYNGR3, VIPAS39, ABCA5, RECK, CRY2, IL1R1, ATF7IP2, TP53BP1, BAX, CPNE6, TLR5, DALRD3, AMT, CDHR1, AMZ2, B9D2, ETHE1, ANXA2P2, BNIP3L, PPP1R17, ABCA6, ZNF329, ALDH18A1, OGFRL1,
CDC42, DLEC1, PPFIBP2, SNHG20, GUF1, GFAP, APEH, HMBS, MPZL1, CACNA1I, SEC61A2, ADAMTS8, CCN2, AMIGO2, ARID4A, PTK2B, APOA1, UTP25, OPLAH, DTL, KCNMA1, GABRP, ANXA2P1

Down-regulated or lower (28):
- SLITRK2 (SLIT and NTRK like family member 2)
- EID1 (EP300 interacting inhibitor of differentiation 1)
- ADIPOR2 (adiponectin receptor 2)
- C1RL (complement C1r subcomponent like)
- KCND3 (potassium voltage-gated channel subfamily D member 3)
- ZNF10 (zinc finger protein 10)
- BRD3OS (BRD3 opposite strand)
- NALF2 (NALCN channel auxiliary factor 2)
- AGO1 (argonaute RISC component 1)
- IL6ST (interleukin 6 cytokine family signal transducer)
- EGFR (epidermal growth factor receptor)
- DNAJB5 (DnaJ heat shock protein family (Hsp40) member B5)
- BOP1 (BOP1 ribosomal biogenesis factor)
- ZNF783 (zinc finger protein 783)
- INPP5D (inositol polyphosphate-5-phosphatase D)
- BAIAP2 (BAR/IMD domain containing adaptor protein 2)
- GDPD5 (glycerophosphodiester phosphodiesterase domain containing 5)
- DAG1 (dystroglycan 1)
- CHIC2 (cysteine rich hydrophobic domain 2)
- TSPAN6 (tetraspanin 6)
- ZNHIT6 (zinc finger HIT-type containing 6)
- EIF2B3 (eukaryotic translation initiation factor 2B subunit gamma)
- RAB31 (RAB31, member RAS oncogene family)
- APOBEC3A (apolipoprotein B mRNA editing enzyme catalytic subunit 3A)
- BMAL1 (basic helix-loop-helix ARNT like 1)
- DDB1 (damage specific DNA binding protein 1)
- ZNHIT2 (zinc finger HIT-type containing 2)
- LCOR (ligand dependent nuclear receptor corepressor)
